Organism: Mus musculus
Source: Enrichr library RNA-Seq Disease Gene and Drug Signatures from GEO
Set type: genes differentially expressed between conditions of a GEO RNA-seq study
Resource: http://www.ncbi.nlm.nih.gov/geo/

Up-regulated or higher (498):
Abhd12 Abhd4 Acaca Acat2 Acly Acox1 Actb Actg1 Adcyap1r1 Add3 Adgre1 Adipor1 Aldoc Ank Ankrd13a Anxa5 Apc Apoe App Appl2 Aqp4 Arhgdia Arl5a Arpc1b Arsb
Aspg Asrgl1 Atp1a2 Atp1b2 Axl B2m Basp1 Bcas1 C1qa C1qb C1qc C3ar1 C4b Camk2a Cap1 Capn2 Capns1 Cat Cd53 Cd63 Cd68 Cd74 Cd81 Cd9 Celf4
Cfh Chd9 Chi3l1 Chst2 Cic Cldn11 Clec7a Clu Cmip Cmtm6 Cnn3 Col16a1 Cotl1 Cox6a1 Cox8a Cpe Cplx2 Cpne6 Cpne7 Creg1 Csf1 Csf1r Csf3r Cspg5 Cst3
Cst7 Ctnna1 Ctnnb1 Ctsa Ctsb Ctsc Ctsd Ctse Ctsh Ctsl Ctss Ctsz Ctxn1 Cx3cr1 Cxcl12 Cyb5b Cybb Cyfip1 Cyth4 Nopchap1 Daam2 Dazap2 Dbi Dbndd2 Ddah1
Ddr1 Ddx17 Ddx3y Dhcr24 Dhrs1 Dst Dtna Dync1h1 Eef1a1 Eef1b2 Eef2 Efr3b Eif2s3y Eif4a1 Eif4b Elovl5 Elp6 Eno1b Epb41l2 Epn1 Erbin Fads2 Fam107a Washc2 Farp1
Fasn Fcer1g Fcgr2b Fcgr3 Fdft1 Fdps Fgfr1 Flna Fth1 Ftl1 Fxyd1 Gaa Gabarap Gabra2 Gdpd3 Gfap Gja1 Glud1 Glul Gm10163 Gm10275 Gm10288 Uba52rt Gm12918 Gm13340
Gm13456 Gm15427 Gm15500 Gm29216 Gm2a Rps7-ps3 Gm7336 Gm7536 Gm8730 Gm9843 Gna12 Gna13 Gnai2 Gng12 Gns Golm1 Gpam Gpnmb Gpr34 Gpr37l1 Gpx4 Grina Grn Gsn Gstm1
Gusb H2-Aa H2-Ab1 H2-D1 H2-Eb1 H2-K1 Hbb-bs Hexa Hexb Hif1a Hmgcr Hmgcs1 Hpgds Hvcn1 Idh1 Ifi27 Igdcc4 Igf1 Igfbp5 Ighm Il6st Inpp5d Insig1 Ints6l Irf8
Itga6 Itgam Itgax Itgb1 Itgb2 Itgb5 Itpkb Itprid2 Ivd Jph4 Kcnip3 Kcnj10 Kcnj2 Kctd12 Kif1a Kif1c Kif5a Kif5b Kif5c Klf13 Lag3 Lair1 Lamp1 Lamp2 Lap3
Laptm4a Laptm5 Ldlr Leng8 Lgals3bp Lgi4 Lgmn Lix1 Lpl Lrig1 Lrp1 Lrrc17 Ly6e Ly86 Lyz2 Macf1 Mafb Man2b1 Map1a Mapk3 Mapk8ip2 Marcks Mat2a Maz Mbp
Mcl1 Me1 Mertk Mfap3l Mgll Mlc1 Mob1a Mobp Mpeg1 Mras Msmo1 Msn mt-Atp6 mt-Co2 mt-Nd3 mt-Nd4 mt-Nd5 mt-Nd6 Mt1 Mt2 Mt3 Myh9 Myo1e Myo6 Myo9b
Ncdn Ncf1 Nckap1l Ndrg1 Ndrg2 Nek6 Nfe2l2 Nisch Nos1 Npc2 Nrbp2 Ntrk2 Ntsr2 Oat Olfm1 Olfml3 Osmr P2ry12 Pabpc1 Padi2 Pag1 Pbxip1 Pcdhgc3 Pde2a Pdk1
Pea15a Pfkfb3 Gpi1 Pla2g7 Plce1 Pld4 Plek Plekhb1 Plpp3 Plxdc2 Plxnb1 Plxnb2 Pmp22 Pnpla8 Ppfia3 Ppfia4 Prdx1 Prdx6 Prex1 Pros1 Prrc2a Psap Psen1 Ptma Ptms
Ptpn6 Ptprc Ptprz1 Pttg1ip Pygb Qki R3hdm4 Rab31 Rack1 Rad21 Rapgef1 Rasgrp3 Rasl10b Rassf2 Rgl1 Rgs10 Rhoa Rida Rims1 Rin2 Rnase4 Rnaset2b Rnf157 RP23-145I16 Rpl10
Rpl10-ps3 Rpl10a Rpl10a-ps1 Rpl13a Rpl17 Rpl18 Rpl18a Rpl19 Rpl22 Rpl23a Rpl26 Rpl3-ps1 Rpl31 Rpl32 Rpl37a Rpl4 Rpl41 Rpl6 Rpl7 Rpl7a Rpl8 Rpl9 Rplp0 Rplp1 Rps10 Rps11
Rps12-ps3 Rps13-ps1 Rps14 Rps15 Rps18 Rps19 Rps2 Rps20 Rps23 Rps23-ps1 Rps24 Rps25 Rps26 Rps29 Rps3 Rps3a1 Rps4x Rps5 Rps6 Rps9 Rpsa Rpsa-ps10 Rragd Rrbp1 Rsrp1
S100a1 S100a16 S100a6 S100b Sat1 Scarb2 Scd2 Scg3 Sdc3 Sdc4 Selenop Selenow Selplg Serinc3 Serpina3n Serpine2 Sfxn5 Sgk1 Sgpl1 Siglech Sirpa Sirt2 Slc11a1 Slc14a1 Slc17a7
Slc1a2 Slc1a3 Slc1a4 Slc20a1 Slc41a1 Slc44a2 Slc4a4 Slc7a11 Slco2b1 Snph Snrnp70 Snx5 Sorbs1 Sparc Sparcl1 Sqle Sqstm1 Srebf1 Srebf2 Srrm2 Srsf11 Srsf2 Stard4 Stat3 Tef
Tent5c Tfrc Tgfbr1 Tgfbr2 Thra Thy1 Timp2 Tkt Tle5 Tln1 Tmbim6 Tmed10 Tmem176a Tmem176b Tmem47 Tmsb4x Tnfrsf1a Tns3 Tpp1 Tpt1 Tpt1-ps3 Trak2 Trem2 Trf Trp53inp2
Tsc22d4 Ttyh1 Tuba1a Tuba1c Tubb2b Tulp4 Tyrobp Uba52 Ubc Ubr4 Ucp2 Unc93b1 Usp24 Vim Vsir Wbp2 Wdr1 Wdr6 Wnk1 Wsb1 Xpr1 Zcchc24

Down-regulated or lower (494):
Kcnq2, Slc25a12, Atp8a1, Ppm1e, Sucla2, Cox7b, Gas7, Nr3c1, Reps2, Tsc22d1, Ank2, Grin1, Psd, Vamp2, Frmpd4, Zfp106, Nr4a2, Diras2, Ddx3x, Pja1, Ralgapa1, Dkk3, Creg2, Syne1, Hspa8,
Pkm, Lrrc4c, Map4, Dgkb, Clstn1, Slc25a5, Ywhaq, Ahcyl1, Dlg3, Osbpl6, Gpr158, Akap11, Prepl, Slc6a17, Nsf, Pitpna, Tuba4a, Pfn2, Cdkl5, Pak1, Ociad2, Vgf, mt-Co3, Ca2, Pclo,
Hspa12a, Pam, Anks1b, Fam131a, Stmn2, Pak3, Eif1ax, Prkar1a, Slc39a10, Frrs1l, Nr3c2, Cplx1, Akap6, Scg2, Unc80, Serinc1, Syt1, Cend1, Gria1, Fez1, Zyg11b, Pcsk2, Nsg1, Pgk1, Ncald,
Isca1, Man1a, Mal2, Arhgap12, Hnrnpa3, Hsp90aa1, Atp6v1d, Camta1, Arc, Fkbp1a, Eno2, Map2, Itpr1, Lmo3, Tcaf1, Alcam, Vdac1, Gprasp1, Stxbp1, Psd3, Hsph1, Mfge8, Prkce, Nt5dc3, Cap2,
Rasgrp1, Vsnl1, Matr3, Mal, Serpini1, Mapk1, Atrx, Capza2, Dgkz, Synj1, Iqgap2, Camkv, Tubb2a, Ndst4, Ppp3cb, Gm28438, Sptbn2, Glrb, Trim37, Pgm2l1, Nptn, Napg, Rgs8, Kcnh7, Ank3,
Apbb1, Tspan13, Adgrb1, Ywhah, Sult4a1, Pdha1, St6galnac5, Plppr4, Adam23, Atl1, Scn2a, Srgap3, Rab6a, Dlg4, Stx1b, Sptbn1, Cttnbp2, Snrpn, Gabarapl1, Gm28661, Ppp2r1a, Ptn, Lpgat1, Ptk2b, Lynx1,
Atp1b1, Ckmt1, Stmn3, Tspyl4, Ppp1r9b, Arhgef9, Sipa1l1, mt-Co1, Nat8l, Neurod6, Disp2, Plk2, Mpped1, Adgrb3, Ldhb, Cdc42bpa, Cx3cl1, Ddn, Ensa, Aldoa, Atrn, Gria3, Gpm6a, Gm10053, Atp5po,
Kifap3, Etv1, AI593442, Rab15, Sv2b, Schip1, Opcml, Caln1, Snap25, Arnt2, Crym, Tmem181a, Kcnj3, Mdh2, Atp5f1b, Pafah1b1, Pld3, Ttll7, Rtn1, Gm8797, Mdh1, Rtn3, Scamp1, Inka2, Purb,
Arhgap32, Ap2b1, Sphkap, Pex5l, Brinp1, Atp5f1a, Gda, Fbxw7, Rock2, Fat3, Elmod1, Exoc6b, Nrxn3, Nsmf, Gria2, Usp9x, Omg, Araf, Atp5f1c, Cyfip2, Atrnl1, Kcnb1, Gpr26, Chn1, Atcay,
Ppp1r9a, Ubb, Sel1l, Slc4a10, Ppm1l, Necap1, Gabbr1, Gls, Map1b, Syt11, Epha4, Cbarp, Itm2b, Tpi1, Ntrk3, Gm12671, Tshz2, Adgrl1, Cnksr2, Arhgap26, Cntn1, Epha6, Nckap1, Hspa4, Chd5,
Gabrg2, Stmn1, Clcn3, Fn1, Tspan7, Chgb, Hlf, Vxn, Nell2, Spag9, Wipf3, Slc25a4, Hivep2, Ptgds, Sub1, Itfg1, Aplp1, Kif21a, Gabrb3, mt-Nd1, Epha7, Tcf4, Camk4, Gm10359, Gabrb2,
Dpp6, Napb, Srp54b, Arf1, Morf4l1, Ywhaz, Phactr1, Ywhag, Herc1, Nbea, Pde1a, Khdrbs3, Atp6v1e1, Prkcb, Ppia, Grin2b, Pja2, Got1, Cadm2, Arf3, St8sia3, Clstn3, Sst, Crim1, Pls3,
Fry, Plp1, Ppp2ca, Syp, Dlg2, Calm1, Rtn4, Nap1l5, Dclk1, Atp5pb, Vamp1, Dnaja1, Mical2, Large1, Rgs7bp, Tmx4, Plcb1, Kcna2, Ap1s1, Adam22, Actr2, Etv5, Epha5, Cabp7, Aak1,
Atp2a2, Rgs4, Herc3, Morf4l2, Faim2, Sgtb, Sorl1, Myt1l, Atp1a1, Myh10, Epb41l3, R3hdm1, mt-Nd4l, Tppp, Lrp11, Pnkd, mt-Cytb, Zwint, Ppp3r1, Igfbp4, Myo5a, Stmn4, Sptb, Gstm5, Dynll1,
Slc12a5, Hpca, Usp46, Mbnl2, Nefl, Tusc3, Ube2n, Prnp, Add2, Dlgap1, Scn1a, Oxr1, Ppp2r2b, Ryr2, Lsamp, Rasgrf1, Dock9, Nrcam, Eef1a2, Cacnb4, Ngef, Rab3a, Nap1l2, Cadps, Prkcg,
Stum, Atp6v1a, Peg3, Ndrg3, Zcchc18, Prickle2, Lars2, Sez6l, Scn3b, Grm5, Nrn1, Scn1b, Wfs1, Cck, Ptprt, Tmem178b, Nsg2, Kit, Dock4, Lmtk2, Cdc50a, Kcnd2, Calm2, Cacna1e, Rcan2,
Pla2g4e, Atp6v1g2, Ttc3, Kalrn, Idh3a, Rbfox1, Tyro3, Hsp90ab1, Kpna1, Fam171b, Smim13, Scn8a, Camsap2, Osbpl1a, Ccn3, Eif2s3x, Ndrg4, Dock3, Syngr1, Hprt1, Enc1, mt-Nd2, Adcy1, Parm1, Chga,
Mycbp2, Homer2, Ddx6, Gabra1, Dnaja2, Cnp, Atp6-ps, Rab6b, Fbxl16, Cyria, Rab3c, Clasp2, Atp2b1, Tubb4a, Gpm6b, Uqcrc2, Abr, Sort1, Srp54a, Cdk17, Rapgef5, Cadps2, Grin2a, Dnajc5, Atp1a3,
Skp1, Dnm1, Sprn, Ndfip1, Atp6ap2, Hnrnpul2, Atp2b2, Gabra5, Ppp3ca, Sncb, Git1, Gad1, Kcnq3, Cadm3, Gpd2, Eif4a2, Ociad1, Zbtb18, Sptan1, Sec14l1, Cacna2d1, Nrxn1, Ahi1, Scg5, Rap1gds1,
Actr3b, Cntnap2, Mapk10, Spock2, Zeb2, Slc24a2, Hcn1, Calm3, Hspa4l, Zfr, Kcnab1, Tbc1d9b, Chp1, Ptprn2, Zfp365, Prkacb, Mapk9, Ctxnd1, Adcy2

Set: APP/PS1-21 Hippocampus (CA1 subregion) Transgenic GSE63943
Study: GSE63943
